GSE239688 2 V 3 CANAGLIFLOZIN HUMAN (part 1 of 2)
Homo sapiens, Enrichr library RummaGEO DrugPerturbations 2025

Study: GSE239688
Set type: genes differentially expressed after treatment with a drug or compound
Resource: https://rummageo.com/

Up-regulated or higher (1388):
SYT7, PPM1K, MAGEA2, FAM222B, KLKB1, IRX3, RDH5, PAPSS1, TBC1D30, LONRF1, C2orf68, SCIN, COBL, LARP1B, ZBTB8A, ITPKC, FOS, ICAM5, C1orf210, A1CF, MYC, CACNA2D2, CARD16, MB, PTPN6,
RAB39B, CHRM4, NLRP4, NPIPB13, SERINC5, POU6F2, MDM4, SLC25A37, RHOU, AIMP1, KMT2C, SRRM3, NKX2-5, GRHL2, RPL17-C18orf32, HPDL, ALDH16A1, SMIM28, LNX1, NAPRT, COQ8B, CDPF1, INPP5J, SYT17, MYORG,
RAPGEF5, MDM2, DDX3Y, BAX, SLITRK6, IGFBP2, FASN, HSD17B11, CPLX2, LIMK2, GRIA2, ZNF140, TIRAP, WDR17, FIS1, ACAD11, NECAB3, MNX1, CDT1, UBE2K, ARID3A, LHX8, FOXO1, PIKFYVE, RC3H1,
ZFP36, MYNN, CUEDC2, KBTBD7, NEMP1, IGF2BP1, MATCAP1, SACK1F, SEC11A, AVL9, MINDY2, ROGDI, SGSM3, FAM171B, SP8, CCDC125, ZNF506, MIER2, XKR7, CNNM1, ERP44, UAP1L1, JAG2, MYEF2, CHRNA2,
RNPEP, GGPS1, TLE2, SLC68A1, SLC5A5, KRT8, GGCT, CKMT1A, AQP3, LRRC56, CLDN7, GATA2, BAIAP2L2, SMARCD3, PREX2, ARL6IP1, NHSL1, BEX2, SLC25A11, KLF15, TNS1, HLA-DQB2, CDK19, NDUFS7, TMEM54,
GALT, ADCY8, HBA2, SLC27A2, STMN3, SUMF2, DUSP8, SYT15B, TP53I11, CASKIN1, ECHDC2, SRFBP1, HADH, ADGRL1, PCK2, CDH15, NAB2, FLRT3, RHOT2, EEF2, ACTR3B, DDIT4L, RPL23, ADM2, WBP11,
PCMTD1, SEL1L3, PIGS, HMGB2, TPRN, KCNQ5, PCDHGA10, GABRA1, RIC3, MEGF8, SSX3, TP53INP1, STOM, NME3, NDRG2, SIL1, PAXIP1, DCTN6, RBM47, P3H4, SLITRK5, ACSM3, DNM1L, MTERF4, IQSEC2,
ATP5MF, TMED4, ATP1A3, GKN1, ZACN, PPP1R3B, CPLX1, SORBS2, TNFSF15, CHRM3, PLA2G4F, SLC60A2, BSPRY, CALCB, ANKRA2, PDIA2, ELMO3, BCL6, CPE, ZDHHC2, MINDY1, ZFY, BICDL1, TUBB8B, HES7,
PROSER3, FOXA1, NIPAL2, SMARCA2, GALNT11, CES2, RCOR2, ARHGAP33, ALDOC, DOP1A, ZMAT3, SUOX, RPS3A, ECI1, ZNF84, RFX3, CAMK2B, MPV17L, AMER3, KLHL9, BCAT1, KLK1, FGD4, OR51B5, TMC4,
TKFC, GPR162, TMEM143, UGT8, SLC7A5, FMOD, SCG3, MARVELD2, SAGE1, SLC25A29, AIMP2, TOR1AIP2, LYPLA1, PIM3, MSI1, GSR, ELF5, SURF1, C8orf82, DIRAS1, PTGR2, PRELID1, SLCO2A1, LRP2, FZR1,
B3GALNT2, NUTM2D, ENTREP2, CRACD, CDC73, BCKDHA, NFX1, GNPTAB, PLEKHH1, SEMA4A, MYO1D, BCL2, APTX, ZNF595, EPN3, KDM4B, HSPB6, GPR158, IFI30, UCK2, ARID4B, STUB1, CKMT1B, ASMTL, AIF1L,
RAB17, HAGHL, FBXO41, NXPH4, RADX, DENND1B, PLEKHM3, KLK15, CYP1A1, CSMD1, REEP4, NRG3, ZNF260, SLC39A6, UTY, MVP, PRLR, C1orf116, PPP1R12B, RPL18, SLITRK1, CELF6, SSBP2, POTEF, AMOT,
SLC47A1, TFR2, SOX11, TREX1, TNKS, TMEM121B, FHIP1A, MMP24, SAMD11, NDUFA5, BSN, PPP1R7, CD2AP, OCLN, PLPP6, GIPC3, CCDC28B, TRAF4, PRR15L, DOT1L, MYO5B, TAF15, WNT10B, GDNF, TJP3,
APLP1, TAPBPL, VCX, PFKM, FXYD3, NKX3-1, RASEF, NUDT8, DAZAP2, GLB1L2, PCCB, CBX6, TCEA3, KDM7A, CYFIP2, NOP53, ARFGEF3, EPHA6, RO60, MYBPC1, CARD14, DCP1B, HSPA12A, SINHCAF, TBX3,
MRRF, NECAP1, ZNF568, CEMIP, ALDH3A2, PTPRZ1, ACTA2, SFXN2, CSRNP2, TTLL12, UBE2H, HBQ1, ALG10B, SLC7A2, RAB11FIP3, ZNF891, MRPS27, RIMS2, LMBRD1, KCNMB4, ST14, CDH10, BLNK, TRIM24, ACTMAP,
ATAD1, CDC50B, PTPRB, SLC27A3, ANKRD22, ZNF681, ZNF397, SYN1, SRMS, GC, SCD, MAP1LC3A, SYT4, SIDT2, BTNL9, RHBDD3, PIK3R1, SPRYD4, SPOCK2, ARVCF, MED12L, ZSCAN30, ACBD7, GRIN2D, MCCC1,
DPY19L3, ZNF385B, ATP12A, HBA1, TTC19, TMBIM1, CNTFR, SLFN11, ACADSB, GPR27, NPDC1, PTPRG, COXFA4L2, TOB1, UGT2B15, RPL22L1, PEG10, CDC42BPG, RPS6, RAP1GAP, BEX5, ANKRD24, RPP25L, KCNJ11, SCRT2,
DDB2, CES3, MXD3, C6orf120, RNF150, MLF2, EIF1AY, GABRB1, CXXC4, MMP15, DNPH1, SUDS3, EHF, PRRT1B, TDRD5, NELL2, ZNF467, RPLP1, PLEKHG6, PSAT1, PLA2G6, NRSN1, RAB11FIP4, CNOT7, RPL26,
PDK4, DENND4C, NDUFA9, ELF3, SOX5, GABRE, KDM6B, CRB3, SENP6, NAPB, LARGE2, ASIC1, PPM1D, HCN3, CBFA2T2, SV2A, MYH14, ELOVL6, KRABD2, CAMK2D, C2orf72, ZBED5, MANSC1, NEO1, FKBP5,
SH3GLB2, EGLN3, EPHA7, USP9Y, ACBD5, ANKRD34B, AASS, SESTD1, ASNS, NPAS1, ARHGAP20, PAK4, YBX3, EML2, RAB19, GABRB3, CHRNE, POU6F1, GPAT2, RAB3C, ATP6V1C2, PLA2G3, NOLC1, SMDT1, TRIM52,
ACKR4, CCNI, SPPL2B, PODXL2, CAAP1, PRPH2, TLE3, CACNA2D1, PRR36, UQCRC2, DCAF11, TMEM231, RPL34, COLEC12, INTS10, PAFAH1B3, GDF15, CHD7, CIB2, CCNG1, CS, LPGAT1, TAC3, CHPT1, DUSP2,
BCAT2, FGFR3, ZDBF2, NMNAT2, HOMER2, NAGLU, HINT3, KAT2A, FLG, ABHD11, MXI1, DDX17, PLCB1, PNRC1, C11orf71, YBX2, ADGRB1, PPFIBP2, GLYAT, CROCC2, NQO2, JPH3, SIGMAR1, TBPL1, PTCD1,
ZBTB7B, NLN, ELOVL7, RIMS1, ATOH8, DNMT3A, STK39, MKNK2, MAGEA4, ABCA2, FANCF, TSLP, SMAD7, ZNF253, HPN, CXCL16, NRN1, HECA, PRDM13, ATP5ME, MED22, NKAIN1, PTBP3, GTF2A1, JMY,
PCDH1, GLYATL1, RPL27, SPINT1, BBC3, SYK, LDHB, DMAC1, KDF1, RAB5C, CYP2C8, SNCA, RGL3, NAA60, GPT2, SEMA6A, BCL11B, TUB, FCHO2, RAB24, CP, TFPI, GRK3, CXADR, C14orf93,
C5, TRIT1, VAMP2, SYTL2, LHFPL3, CHDH, CLMN, TMEM198, PRSS8, MAPK11, GNAQ, GEMIN8, CSAG3, VAV1, LETMD1, ALDH6A1, DNAJC6, GPT, ZFAND5, ENDOG, SLC25A6, LONP2, BTG2, KIF16B, WDR72,
ECH1, MSH5, GABRB2, SSX2B, SPIRE2, TRIM36, MAGEA12, ENPP5, SPATA2L, CAMK2N2, SREBF1, CMAS, ST6GAL1, PNMA8A, RNF185, CDHR5, BICDL2, SBK1, CCDC144A, MPZL2, ADA2, RRAGD, VSTM2A, RRP12, DHX58,
IRX6, USH1C, SHISA8, CPNE7, ESRP1, SLC2A12, ZNF429, HOXC10, SCNN1A, ZNF394, SLC19A2, FBXL16, GIT1, RASA4B, NLGN1, CREB3L4, R3HDM2, SRCIN1, SCUBE2, IL17RE, ID2, AZGP1, OBSCN, MLLT6, DRC4,
UNC119B, ARSD, FGF11, OVOL1, COMT, TLCD1, SNAP91, PDE4A, CYP4V2, SMPDL3A, PIK3IP1, MDH2, ERAL1, FRK, ADAM22, GALNT15, DDX53, C6orf132, ATP5IF1, NCR3LG1, PRRC2B, COQ4, FIBCD1, TMEM141, AFF3,
COBLL1, SNRNP48, BEX4, HOXC12, CASZ1, MLST8, BEND3, NAALADL2, TSPOAP1, UNC13A, TTC39A, MMACHC, HNRNPA1, AKAP9, BCOR, NIPSNAP1, CMTM4, FDXR, BAZ2A, ABCB6, DNAJC22, ETFA, ZNF704, CKB, SREBF2,
AFDN, APLN, TRIM41, PAQR6, KLHDC9, SARM1, FZD5, GTF2I, SPTBN4, EDN2, CALCA, RASA4, GGT7, TLX1, SLC25A4, PEX5, EPS8, ENOX1, HEXA, LRRC51, CITED2, PPP1R9A, PCDH7, PDZRN3, AGPAT5,
DDC, ZNF793, SCARB2, CBX5, SECISBP2, PCDHB6, GTPBP6, PACSIN1, MYCL, ZP3, PKP3, POU3F3, PXYLP1, E2F2, EFNA1, CGN, ZNF219, AP1M2, MAT1A, PTPN20, AP1AR, PPP2R2B, MAPK12, PBLD, TRIM35,
KLF7, RGS2, UPK3BL1, GPRIN1, GRB7, SYP, HPSE, REPIN1, RORC, PSTPIP2, SRGAP2B, ICA1, MARK1, SLC4A10, DHRS13, DPP7, PGGT1B, C12orf57, KISS1R, CALML4, PYROXD1, TUSC3, ZNF100, GOLT1A, PTK2B,
DCAF12, NDUFB8, HBE1, GABPB2, ZNF518A, NIPSNAP3A, ASPHD1, KCTD13, ANAPC16, MRPL15, SELENOP, LRIG3, DESI2, GRIN3A, FUBP1, CDK10, HOOK1, REPS1, KCNH2, STXBP6, NPR2, TSPAN1, TET3, SPATA33, ATF3,
TTC6, GAREM2, ADSS1, GASK1B, RPS20, SFXN3, NALF2, TACC2, TMBIM6, MAPK8IP1, FAM219B, NANOS3, SLC6A15, ISYNA1, CERS1, LIMCH1, COX4I1, ZNF507, AREG, LEF1, ISCU, CCSER1, RPL27A, SEPTIN3, KBTBD11,
ZBTB5, UBXN2B, CENPH, TMOD2, TM7SF2, MYO18A, UNC13B, TBCA, NLRP1, ELAPOR2, LOC102724560, DEGS2, TMTC4, GK5, CDC42EP3, ORAI3, IRF2BP1, PLXDC2, SIRAL2, MAGEA3, GFI1, ATPAF1, ANK2, FOLH1, MYCN,
LRRN1, ERICH1, TRIB3, KLF9, ADCY6, CBX4, NBEAL2, TSTD1, TPD52L1, DNASE1, LMBR1, SNAP25, NCOR1, SYNE4, AP3B2, MCCC2, EPHX2, DGKQ, REXO5, RSPO4, ENKD1, WSB1, ACE, TRAP1, SLC44A4,
VWA5B2, MMUT, DAZAP1, P2RX5, PPARGC1B, SLC13A3, REV3L, ATP8A1, STARD4, LRRC8A, ULK3, ABCA7, PXMP2, HSD17B4, BPNT2, XPR1, ADPGK, RPL4, GNG4, SMIM20, CCDC78, RIMS3, STAT5B, KRT18, CSAG1,
FAXDC2, ATP6V0E2, PRSS16, WNK2, ALPK3, FBXL15, MEST, ABCC2, LRATD1, VPS37A, ZNF502, STAT3, ARHGEF39, RBL2, IREB2, SCGN, UBA5, IQGAP2, CAMTA2, CABP4, MAPK8IP2, ARL10, SOS1, DECR2, SRRM4,
DOK4, SLC6A17, KREMEN2, SLC29A2, NBEA, TNS2, GLP1R, ZNF608, CRACR2B, GSE1, GUCY1A2, HSD3B7, P4HTM, TMEM178B, TNFRSF10D, NXPH1, CT45A10, EPHA10, MERTK, BDH1, CADPS2, ARID1A, LCOR, FLRT2, DYM,
COQ9, ZNF512, SFTPA2, FAM234B, HAPSTR1, TRIM7, TSPAN14, LIPH, PLEKHH3, TMEM38B, ANKH, UBAP2, CELF3, GSTO2, EIF3B, NUDT4B, DENND6B, ETNK1, AJM1, PTCH1, MYO6, ZNF648, ADAMTS19, LTBP4, ECHS1,
ONECUT2, SNCG, HDHD5, BRI3BP, CPSF4, ATP6V0A1, EIF3A, PDZD4, ZBTB37, LRSAM1, MYO1A, CCKBR, CALM3, FCSK, MATK, SYT5, GRID1, ARHGAP44, ENTPD2, GPR35, COL25A1, FA2H, NLGN4Y, TOX3, STIM2,
RPS27L, FOXL2, MCL1, MAP7, DDAH1, TP53, SMIM14, UGDH, PLPPR1, RINL, ACER2, CLN8, SHC2, ANKRD13B, ZBTB10, HMBOX1, PTEN, RB1CC1, COX15, RBBP8NL, PGBD5, MEIOC, CNKSR2, TEX15, TPR,
RASGEF1A, SESN3, CTXN1, CDYL2, RNF43, DMTN, MAGEL2, GGACT, FLOT2, IL1R1, IRX5, FRAS1, NFIB, ZNF607, TSPYL1, PKN1, VPS13C, RAMP1, GCHFR, TBX18, MMAA, SORBS1, DDI2, PPP3CA, FIG4,
KIFAP3, CLDN4, GON4L, IRGQ, MYRIP, IRS2, RUNDC3B, SESN2, NTPCR, LLGL2, ZBTB8B, HSD17B8, FDFT1, PRUNE2, RTN4RL1, MAGEA1, CFC1, ALDH1L2, WDR90, C2CD5, TMEM179, ADAM7, CTAG2, PPP2CB, SLITRK2,
CTNNA1, KIF21A, FAM50B, PXMP4, ARHGDIG, NUMA1, ATXN2, ESRRA, WDR18, KDM5D, HMG20B, TSPYL4, CRAT, LONRF2, PRXL2A, MRPL42, SIPA1L2, HES6, DNALI1, SLC7A8, KLHL24, DEPTOR, KIF12, ADCYAP1, SHMT2,
GRHPR, GFRA1, ZNF737, KMT5C, SLC3A2, PRKCD, VPS36, ZNF493, CILP2, CHEK2, METAP2, TOMM20, HOGA1, DDN, EFNA3, TSPAN8, TXNRD2, PRAF2, GHDC, PAQR4, PLEKHB1, FAM149A, OGDHL, IVNS1ABP, ADGRL2,
ADAMTSL4, CAMSAP3, ZNF736, ATP5F1B, PHYHIPL, ZBTB41, ZNF385A, ERCC5, ARHGEF16, RAB3IP, BRD1, HCN2, HTR3A, MUC13, ACHE, TBC1D4, STX3, PTPN18, NR3C2, CARD8, ESRP2, CYP51A1, NOTCH1, AEN, LRRK2,
GLS2, RBPMS2, FRY, IDH1, NEFH, ELAPOR1, PEBP1, SELENOM, PPP2R2A, EMB, ZNF789, CALHM2, FOXRED2, ERBB3, SNX22, SOCS4, CBLN2, DOCK3, BBS4, PHF10, POMK, KRTCAP3, SLC40A1, NRAS, FZD1,
ACACA, MRPL13, CCDC186, SGSM1, UNC79, NLE1, EDA2R, ATF4, ATN1, JUP, CLDN3, HDIP1, GAS2, RAD50, KCNQ4, PCLO, HIP1, ZNF862, RPL12, NAPSA, BMF, PTMS, KIFC2, STAT5A, DDIT3,
SELENBP1, XAGE1A, CFHR3, GPR160, EEF2K, EPS8L2, SYNGR3, HENMT1, PLXNB2, RIMKLB, CGREF1, UBN2, FBXO25, CLVS2, NRARP, MOAP1, RTN2, PMPCA, MDK, SMPD3, OXCT1, NKX1-2, SEMA4G, THAP5, CPT2,
RETREG1, SPINK1, NUPR1, KLF3, ZNF117, NOTCH3, TCAF1, AEBP2, SPOUT1, BICRAL, GPX7, ODF2, ATXN7L3B, MAP3K1, AK7, MEGF9, BICD1, ZKSCAN1, SESN1, PLEKHA4, NPNT, LHX9, EPS8L1, ATP5MC2, KIAA1958,
CTDSPL, NPRL3, SMAD9, DHFR, NKX2-1, MRPS14, KANK3, ATP5F1D, PLK3, PROM2, ASPNAT, DHTKD1, NCAM2, ZNF268, MAZ, PSD4, VGF, SLC16A10, TMEM68, CA10, CELSR3, ARID2, ECPAS, SETBP1, DENND1C,
EXOC3L1, AKAP11, TERF2IP, SLPI, RFLNA, KAZALD1, EPHA3, FZD9, COL9A3, GAMT, PAX5, RPL3, PARM1, IRF6, MINDY4, SSX2, TC2N, ANGPTL4, SACK1G, COQ8A, RGPD2, METTL25B, NUFIP2, SH3BP2, MANBA,
PAIP2B, MTUS1, NEURL1B, ABCA3, TUFM, AGAP2, CDKN1B, NPM2, HNF1A, BAG1, LRIG1, FAM8A1, PRKAR2B, EIF4B, ATP6V1H, EDEM3, XPC, PDE3B, HSPA4L, RPL19, FAF1, PEX5L, RPL7A, F5, ZNF43,
PLPP5, CENPV, MARVELD3, TMEM134, MAPT, RELL2, CACNA1B, ZNF592, PPP1R1B, SPATA18, LAMC1, MARS2, POTEI, HDAC5, TMT1A, ZNF570, PHB2, NEK9, TMEM129, HMGCR, ZNF771, SLAIN1, SLCO5A1, MAPKAPK5, FKBP4,
CCND1, FOXRED1, SYT12, GABRA2, JUND, CCNB1IP1, ARHGEF37, MFSD6, ZFP62, CHGB, TTC39B, CLU, TUBE1

Down-regulated or lower (1821):
ABCC3, ABCC4, ABCD1, ABCF1, ABHD6, ABHD8, ABI3BP, ABLIM3, ACER3, ACKR3, ACOT7, ACOT9, ACOX1, ACSL3, ACSL4, ACTG1, ACTN1, ACTR10, ACTR3, ADAM15, ADAM8, ADAMTS1, ADAMTS15, ADAMTSL3, ADARB1,
ADGRE5, ADGRF1, ADISSP, ADO, ADORA2B, ADPRH, ADRB2, ADRM1, AFAP1, AFAP1L1, AFMID, AGA, AGAP1, AGPAT2, AGPAT3, AGPAT4, AGPS, AGRN, AHDC1, AHNAK, AHNAK2, AHR, AIDA, AIFM2, AJUBA,
AK1, AKAP12, AKT3, ALCAM, ALDH1A3, ALKBH3, ALKBH5, ALMS1, ALS2CL, AMIGO2, AMMECR1L, AMOTL1, AMOTL2, AMPD3, ANKRD13A, ANKRD13C, ANKRD29, ANKRD33B, ANKRD40, ANKRD44, ANKRD50, ANLN, ANO1, ANO10, ANOS1,
ANPEP, ANTXR1, ANTXR2, ANXA1, ANXA11, ANXA2, ANXA3, ANXA5, ANXA6, ANXA7, AOX1, AP1M1, AP1S3, AP2A1, AP2M1, AP3M1, APBA2, APBB2, APLP2, APMAP, APOBEC3C, APOL6, APP, ARAF, AREG,
ARF1, ARF4, ARF6, ARFGEF2, ARHGAP11A, ARHGAP22, ARHGAP23, ARHGAP24, ARHGAP27, ARHGAP28, ARHGAP29, ARHGAP31, ARHGEF18, ARHGEF28, ARHGEF4, ARL4C, ARL8B, ARMC7, ARPC1B, ARPC3, ARSJ, ARTN, ASAP1, ASB1, ASF1B,
ASPH, ASXL1, ATAD2, ATAD3A, ATAD3B, ATF5, ATF6, ATG14, ATG16L1, ATG3, ATG7, ATL1, ATP11A, ATP2B4, ATP6V0E1, ATP6V1C1, ATP6V1D, ATRN, ATXN7L3, AURKA, AURKAIP1, AXL, AZIN1, B2M, B3GALNT1,
B3GALT6, B4GALT5, BACE2, BAG2, BASP1, BCAR3, BCAS2, BCAS3, BCL2A1, BCL2L1, BHLHE40, BHLHE41, BICC1, BIN1, BIRC2, BIRC3, BIRC5, BLCAP, BMAL2, BMS1, BNC2, BOC, BOD1, BPTF, BRD9,
BRIP1, BTBD6, BUB1B, C11orf68, C12orf75, C19orf33, C19orf53, C1D, C1GALT1, C1orf174, C1QTNF1, C1R, C2CD2, C3, C3orf18, CAB39, CABLES1, CABLES2, CALB1, CALM1, CALR, CALU, CAMK1D, CAMK2G, CAMSAP2
